Organism: Homo sapiens
Source: CM4AI KOLF21J CRISPRi Gene Perturbation Atlas, Harmonizome

Up-regulated genes (302):
LILRB5, MAB21L1, EFCC1, SLC22A8, NTHL1, SLC60A1, RBM39, FNDC9, ABCB5, NAA11, ARL3, AKR1B15, RP1, TRIM67, NLRP9, VCX3B, FATE1, ARHGAP20, MEIG1, CD69, P2RY6, ATOH8, IL5RA, GREP1, ICMT,
FOXO4, CHIC2, RAD9B, LCT, UMODL1, IRX4, PCDH1, XRCC5, ABCG4, REELD1, ASGR2, CD28, OPRL1, KLHL1, ARHGAP17, TNFAIP3, CEACAM20, TLDC2, ACP7, ZNF365, TEX11, FUT6, C6orf132, METAP1, CHMP4B,
PLGLB2, TMEM200A, AIRE, C1QL2, IL12A, PIP, MUC22, CLDN18, VSTM1, DNAJB1, PADI6, EXTL1, MS4A12, IGFL3, CFAP45, HSPA1L, NSG2, MEIOSIN, ART4, SIX3, MTCL1, TMEM178A, SOAT2, ATP1A4, ZMAT1,
PGC, KMO, MYL10, GNPTG, COQ9, SRL, ATG14, TEX53, KLK13, CNBD1, SLC6A18, FAM161B, H2BK1, WFDC10A, REX1BD, RNF151, NT5DC4, C5AR2, GOLGA6C, ZNF354B, CFAP47, SLC38A8, APOH, PLGLB1, LDHC,
ALX3, STX17, C1orf162, NLRP6, SLC28A1, TRIM29, FER1L6, DPAGT1, CYLC1, CCDC154, RSPH4A, SLC6A2, IMP3, ALX4, NPIPB15, PRCC, IRAG2, DRD3, CHI3L2, CD22, CSTL1, STMN4, LPO, HLF, SCNN1B,
C20orf202, OR52N4, VCPIP1, HS6ST3, EFCAB12, SGPP2, LY6H, PARS2, GDA, CES5A, ANXA8, EQTN, LRG1, ZNF564, LRWD1, LRRC24, HOXA10, CHAT, PCDHGB4, OR4D9, TAS2R1, TBX21, XBP1, CABS1, RAB32,
AANAT, POF1B, LYVE1, BTLA, BNC1, HTR1B, ZNF318, OSR2, CXorf65, C21orf91, PRG2, SERPINA11, GDPD2, LGALS4, WNT2, NYX, PCDHGA12, C13orf46, C2orf66, PGA3, GPR150, GPR20, PROC, HEPN1, HJURP,
LGSN, RAC2, NFIA, ZNF503, AKR7A3, FCRL6, TMEM175, NBEAL1, SLC18A1, USP17L7, CHADL, BHLHA9, ENTPD5, GPR26, CFAP97D2, ARX, LRRD1, GOLGA8T, LYNX1, CORO6, AARD, GPBAR1, TEX29, HNRNPK, PLEKHA1,
ADAMTSL5, WDR64, BSG, GJA4, FAM3D, RASIP1, OTOP2, EGR2, NLRP14, ERRFI1, ARG1, HGD, YIPF7, ASAP2, SEPTIN12, TFAP2A, KCNH4, ZNF143, LRRC56, TUBB2B, ETV7, CEACAM16, TTLL13, RAX2, SLC25A2,
KCNV1, FSBP, SLC11A1, NAT16, FCMR, PSMD8, DNAL4, ADGRG1, ITPKA, POPDC2, GOLGA6B, RLN1, VAX1, SLC9C2, CLDN34, RAD21L1, CLXN, STX11, LYZL6, DPYSL2, C2CD2, RGPD1, MYNN, MTNR1B, CCL22,
MDN1, RPS19BP1, VWA7, MEOX1, MANSC1, SLC34A2, SMCO3, RFPL1, DMTN, FABP1, SPR, CD27, CCND3, ARMC12, MUC17, TIGD7, CHIT1, SUMF2, USH1G, PCDHA13, TSHZ1, ZNF226, ADAM15, PPP1R14B, C7orf57,
SPHK1, NIPAL3, PITX2, RGPD4, TMIGD1, RUFY4, DCST1, CD274, SIGLEC7, ZC3H11C, FAM3B, SLC25A4, CC2D1B, VEGFD, PCDH20, FCRL3, OOSP3, RAI14, H4C14, GRK5, MAGEB17, ITGAD, CHRDL2, ADRB3, NDUFB10,
TAF7L, TMEM278

Silenced gene: MORF4L2
